Set: Tissue-Derived Umbilical Dextran Sodium-Induced GSE136397 2
Species: Mus musculus
Database: Enrichr library RNAseq Automatic GEO Signatures Mouse
Study: GSE136397
Set type: genes differentially expressed between conditions of a GEO RNA-seq study

Up-regulated or higher (250):
Kcnj8, Serping1, Evc2, Rhoj, Stab1, Cnn3, Nrp2, Hmcn2, Fxyd5, C3ar1, Nid1, Plekho2, Marcksl1, Tbc1d1, Dab2, Ifitm2, Cd93, Igfbp5, Pros1, Tgfbr3, C1qb, Msn, Prmt2ip, Map7d1, Slc43a2,
Rnf150, Akap12, Col1a2, Hic1, Medag, Slco2a1, Cacnb2, Mrc2, Mmp2, Lama4, Tgm2, Col6a2, Lamc1, Mafb, Grem2, Sulf1, Sema3a, Speg, Arhgef25, Penk, Aldh1a3, Ifitm3, Cul9, Pla2r1, Rnf144a,
Rab31, Grem1, Ccdc9b, Jcad, Gnai1, Itgam, Postn, Dpysl3, Lmod1, Gja1, Map3k20, Des, Fcgr3, Mrc1, Fstl1, Pirb, Sprr2a1, Col5a1, Fcgr2b, Tacr2, Tenm3, Pkd2, Ms4a7, Col18a1, Lox,
Tead1, Pdzrn3, Timp1, Pdgfrb, Ehd2, Csrp1, Fam3c, Itgb8, Bmp4, Zcchc24, Ccr2, Cp, Hspb7, Arhgef17, Loxl1, Rasa3, Heg1, Cdh5, Lats2, Rims1, Igfbp7, Hspa12a, Mmp19, Zeb2, Map1b,
F2r, Sparc, Bgn, Slit3, Itpkb, St3gal1, Mmp13, Ppp1r12c, Pdgfra, Pcdh7, Itgb3, Cxcl12, Adamts2, Tmem176b, Pla2g7, Gpc1, Fn1, Ddr2, Col15a1, Mxra8, Col6a1, Col6a3, Atp1b2, Col3a1, Pmepa1,
Cx3cr1, Itga5, Arrdc3, Itgav, Foxf2, Plekho1, C1qa, Cald1, Clip4, Vcan, Pla2g15, Col4a1, Rhobtb1, Nav3, Tshz2, Cd44, Lamb1, Nbl1, Cacna1h, Lsp1, Ccbe1, Phldb2, Gpr137b, Il33, Sorbs3,
Serpinh1, Pdlim3, Dysf, Col1a1, Fermt2, Mgp, Cxcl16, Gpnmb, Apoe, Pdlim7, Bicc1, Fgl2, Gcnt2, Epn2, Col5a2, Fam20c, Eng, Lgi2, Emilin1, LHFP, Kcnma1, Il6st, Igfbp4, Ggta1, Lamc2,
Hdac9, C1qc, Lama3, Wfdc18, Pde1a, Sh3pxd2b, Crispld2, Vsir, Wwtr1, Csf1r, Itgb1, Adamdec1, Chl1, Rbms1, Msrb3, Sdk1, Zbtb4, Dpt, Dbp, Sfrp1, Ccdc80, Slc39a6, Igf1r, Cd55, Mxra7,
Zeb1, Axl, Anxa8, Nin, Camk2g, Rspo3, Nab2, Colec12, Antxr1, Plcb1, Nexn, Olfm1, Serpina3n, Rgma, Meis2, Cyth4, Pakap, Mpeg1, Map1a, Col4a2, P3h2, Col8a1, Bmp1, Hand2, Sirpa,
Emcn, Ptprm, Itpripl2, Shank3, Cyyr1, Fgfr1, Gm9913, Lgmn, Ldlrad4, Ifitm1, Pdgfc, Rgl1, Chst12, Abcc9, Gm10297, Cacna2d1, Pdpn, Fam124a, Tacr1, Tcf21, Mustn1, Timp3, Hgf, Lama2, Plvap

Down-regulated or lower (250):
5033404E19Rik, Aadac, Abce1, Acat1, Acly, Acsm3, Acss2, Acvr1c, Aifm1, Akr1b1, Akr1c14, Aldob, Ammecr1, Arhgef28, Arhgef38, Armc9, Atp5f1b, Atp5f1d, Atp5mf, Atp5po, Banp, Bdp1, Bpnt1, C2cd4a, Ca2,
Cacybp, Camk1d, Casd1, Ccdc117, Ccna2, Cct4, Cct8, Cdx1, Celsr1, Cftr, Chchd10, Chordc1, Cluh, Cmtr2, Cntd1, Cox4i1, Cox5a, Cox7a1, Creb3l1, Csrp2, Cth, Cyc1, Cyp2c68, Cyp2d12, Dlat,
Dnah8, Dnaja1, Dnaja3, Dnajc15, E2f3, Edrf1, Eef1b2, Eef1g, Eif2b1, Eno3, Erhrt-ps, Etf1, Exosc3, Fam3d, Farsb, Fasn, Fastkd1, Fastkd5, Fdps, Fgfbp1, Fh1, Fkbp4, Gatm, Gemin5, Gfer,
Gfm1, Gfm2, Ghitm, Gipc2, Gk, Gm10110, Gm21854, GM43796, Gm6210, Gsta3, Gstm2, Gstm3, Gstp1, H2az1, Hacd2, Hadh, Hao2, Hexb, Hid1, Hspa1a, Hspa1b, Hspa4l, Hspa8, Hspa9, Hspd1,
Hspe1, Htr4, Idh3a, Idh3b, Il18, Ints2, Ipo7, Isyna1, Jmjd6, Jpt1, Kcne3, Knl1, Kpna2, Larp4, Dld, Lipg, Lrpprc, Luc7l, Mak16, Maob, Map3k5, Mctp2, Mdh1, Mecr, Mettl3,
Mki67, Mkks, Mptx1, Mrpl12, Mrpl18, Mrpl34, Mrpl37, Mrpl45, Mrps22, Mrps5, Mrps9, Ndufa10, Ndufa9, Ndufaf4, Ndufs1, Ndufs8, Nhp2, Nifk, Nipsnap1, Nmd3, Noa1, Nop58, Nox1, Noxa1, Nqo2,
Nr5a2, Nsun2, Nudt19, Nxpe2, Nxpe4, Pafah2, Pcca, Pdss1, Phb1, Phb2, Piga, Plcxd2, Plekha8, Plekhh1, Ppa1, Ppat, Ppia, Ppid, Prdm16, Prdx3, Prmt7, Psmb3, Ptbp1, Pwp2, Pycard,
Rab5if, Rack1, Rbm12b2, Rbm4, Rims4, Rpl11, Rpl30, Rpl36a, Rpl38, Rpl41, Rps10, Rps12-ps3, Rps13-ps1, Rps15, Rps18, Rps19, Rps2, Rps28, Rps5, Rps6, Rps7, Rsl24d1, Samm50, Scd2, Sdhd,
Selenbp1, Sfpq, Sfxn1, Shmt1, Slc1a1, Slc30a10, Slc35a1, Slc37a2, Slc5a1, Slc5a3, Slc5a8, Sltm, Spag5, Spc25, Srsf7, Strbp, Sult1a1, Tbccd1, Tcp1, Tfrc, Tifa, Timm23, Tinag, Tmem117, Tomm5,
Top2a, Trim2, Trp53i11, Trpm6, Tsr1, Tufm, Txnl1, Tyms, Uap1, Ube2c, Ugdh, Ugt2b34, Uqcr10, Uqcrc1, Uqcrc2, Uqcrfs1, Uspl1, Utp11, Utp20, Wdr3, Yars1, Zan, Zcchc2, Zfp973, Zmynd19
